# Genes Changed In iSPNs Of 6 Mon HdhQ111 Vs HdhQ20 PMID32681824

Organism: Homo sapiens
Source: Enrichr library HDSigDB Human 2021
Set type: gene signatures collected for Huntington's disease research
Resource: https://www.hdinhd.org/

Genes (1410):
ABCB10, ABHD14B, ABHD17A, ABHD18, ABHD5, ABHD6, ABHD8, ABLIM2, ABTB2, ACADL, ACD, ACHE, ACOT1, ACOT2, ACSL3, ACVR2A, ADAMTS4, ADAMTS5, ADAMTS9, ADAT1, ADCK1, ADCY5, ADD1, ADGRA1, ADORA2A,
AEBP2, AEN, AFAP1, AFF3, AGAP2, AGL, AGPAT4, AHI1, AHSA2P, AIP, AK1, AK6, AKAP12, AKAP7, AKAP8, AKAP9, AKT2, ALDH9A1, ALDOA, ALDOC, ALG11, ALG6, ALKBH7, AMER1, AMIGO1,
AMOT, AMOTL1, AMPD2, ANAPC16, ANAPC7, ANK2, ANKEF1, ANKIB1, ANKRD13A, ANKRD34C, ANKRD40, ANKRD52, ANKS1B, ANLN, ANO6, AP1S1, APH1B, APMAP, AQP4, AREL1, ARF1, ARFGAP3, ARHGAP11A, ARHGAP20, ARHGAP21,
ARHGAP23, ARHGDIG, ARHGEF28, ARHGEF40, ARHGEF9, ARID5B, ARL3, ARL4C, ARL5B, ARMCX4, ARMCX5-GPRASP2, ARPC2, ARPC3, ARPC5L, ARPP19, ARPP21, ARRB1, ARRDC2, ARRDC3, ARRDC4, ARX, ASAH2, ASPH, ASPHD2, ATAD2B,
ATAD3A, ATAD3B, ATAD3C, ATF7, ATG101, ATG16L1, ATG7, ATL3, ATP1A2, ATP2B1, ATP5F1D, ATP5PD, ATP6AP1, ATP6V1A, ATXN1, ATXN3, B3GALT1, BACH1, BACH2, BAHCC1, BAIAP2, BAZ2B, BCAS1, BCL11B, BCL6,
BCOR, BCR, BEX4, BGN, BIRC8, BLOC1S1, BLOC1S3, BMP2K, BMPR1B, BPNT2, BRK1, BSN, BTBD2, BTG2, BUD23, CA11, CABYR, CACNA2D3, CACNB1, CACNB2, CACNB3, CACNG3, CADPS, CALB1, CALD1,
CALM1, CALM2, CALM3, CALN1, CALU, CAMK2B, CAMK2D, CAMK2N1, CAMK4, CAMKK2, CAMKV, CAP1, CAPN5, CAPZA1, CAPZB, CARM1, CAV2, CBFA2T2, CBFB, CBR1, CBS, CCDC124, CCDC181, CCDC71L, CCDC97,
CCDC9B, CCM2, CCT7, CD24, CD2AP, CD63, CDC14B, CDC14C, CDC42EP1, CDC42EP4, CDCA4, CDK5R2, CDK5RAP3, CDON, CDR1, CDS2, CELF3, CELF5, CELSR1, CENPT, CEP192, CEP295, CEP350, CEP89, CEP97,
CEROX1, CERS5, CFL1, CFL2, CFLAR, CGREF1, CHCHD10, CHD7, CHD9, CHIC1, CHMP3, CHMP4B, CHMP4BP1, CHN1, CHPT1, CIAO3, CIPC, CITED1, CITED4, CKB, CLCN5, CLIC4, CLIP4, CLMN, CLN6,
CLN8, CLPP, CLSPN, CLSTN2, CLU, CNDP2, CNP, CNPPD1, CNR1, CNTNAP4, CNTRL, COA3, COA6, COBLL1, COG4, COPB2, COQ3, CORO2B, COX19, COX4I1, COX8A, CPA2, CPD, CPEB2, CPSF7,
CPT1A, CRACD, CRACDL, CREBZF, CRIP2, CRLF2, CSPG4, CSPP1, CST3, CST6, CTNNA1, CTNND1, CTR9, CTSD, CTXN1, CUX1, CWC15, CWF19L2, CXCL14, CXXC4, CYFIP2, CYLD, CYP2J2, DACH1, DBNL,
DBP, DCLK2, DCPH1, DCTD, DCX, DDAH1, DDIAS, DDIT4L, DDR1, DDT, DDTL, DDX23, DGKA, DGKB, DGUOK, DHPS, DHRS7, DICER1, DIP2A, DISP1, DISP2, DLG4, DLGAP2, DLGAP3, DMTN,
DNAAF5, DNAJC11, DNAJC18, DNHD1, DNMT3A, DOCK4, DPP10, DPP7, DPY19L1, DPYSL3, DPYSL4, DR1, DRC2, DRC8, DRD1, DRD2, DSCAM, DTNA, DTX4, DUSP16, DYNC1H1, DYNC2H1, DYNLL1, EBF1, EDA,
EDEM1, EEF2K, EEPD1, EHMT2, EIF4A2, EIF4H, EIF5A, EIF5AL1, ELK4, ELMO1, ELMO2, ELMO3, ELOVL5, ELOVL7, EML6, EMX2OS, ENAH, ENDOD1, ENHO, EPB41L1, EPDR1, EPM2A, EPS15, ERCC1, ERCC5,
ERMARD, ERMN, EWSR1, EXOC2, EXOSC10, EXOSC4, EXOSC5, EYA1, F3, FA2H, FADD, FAF1, FAHD1, FAIM2, FAM107B, FAM114A1, FAM131A, FAM135A, FAM163B, FAM168B, FAM184A, FAM199X, FAM220A, FAM220BP, FAM3C,
FAM76B, FAM78B, FAT1, FBXL16, FBXL21P, FBXO34, FBXW7, FBXW8, FDPS, FDXR, FEM1B, FEM1C, FEZF2, FGD4, FGF1, FGFR1OP2, FGFR2, FHL1, FHOD3, FICD, FJX1, FKBP8, FLCN, FLNB, FLRT2,
FLYWCH1, FMN2, FMNL2, FMO5, FN3K, FOS, FOXN3, FOXO1, FOXO3, FOXP1, FRYL, FSCN1, FTL, G6PD, GAB1, GAB2, GAB4, GABPB2, GADD45B, GALK1, GAMT, GANC, GAPDH, GAREM1, GAS2,
GAS2L1, GAS2L3, GAS7, GATM, GBE1, GCC2, GCSH, GDF11, GDI1, GID4, GIT1, GJA1, GKAP1, GLI2, GLIS2, GLRA2, GLS, GLTP, GMNN, GMPPB, GNA13, GNAI1, GNAL, GNAO1, GNB2,
GNB5, GNG3, GNG4, GNG7, GNPTAB, GOLM2, GOLPH3L, GPAM, GPC6, GPD1, GPD2, GPM6B, GPR108, GPR150, GPR155, GPR37L1, GPR6, GPR88, GPRASP1, GPRASP2, GPRC5B, GPRIN3, GPS2, GPX7, GRAMD2A,
GRAMD4, GRID1, GRIPAP1, GRSF1, GSE1, GSK3A, GSS, GSTK1, GSTM1, GSTM2, GSTM5, GTF2A1, GTF2E2, GTPBP6, GUCY1A1, GUCY1B1, GXYLT1, GZF1, H1-2, H2BC10, H2BC11, H2BC21, H2BC4, H2BC5, H2BC6,
H2BC7, H2BC8, HACD1, HACL1, HAGH, HAUS6, HAUS8, HBP1, HCFC2, HCN1, HEBP1, HEG1, HEPACAM, HERC1, HEXB, HIC2, HIF3A, HINT2, HIPK2, HIPK4, HIRIP3, HIVEP1, HLF, HLTF, HM13,
HMGB1, HMGN3, HNRNPDL, HNRNPH2, HOMER1, HOMER2, HOPX, HPCA, HPCAL4, HRAS, HRK, HSD17B11, HSDL2, HTR1A, HTR5A, HTT, HUS1, IARS2, IDS, IER5L, IFITM1, IFITM2, IFITM3, IFNGR2, IFT20,
IFT57, IL11RA, IL17RC, IL34, ILDR2, INF2, ING1, INPP4A, INSR, INSYN2B, IPMK, IQSEC3, IRGQ, ITGB1BP1, ITPKA, JAKMIP1, JAZF1, JMJD1C, JPH4, KANK2, KARS1, KAT2A, KAT2B, KBTBD8, KCNAB1,
KCNB2, KCNC1, KCND2, KCNG1, KCNJ10, KCNJ2, KCNJ3, KCNK2, KCNK9, KCNN2, KCNT1, KCNT2, KCTD1, KCTD17, KCTD18, KCTD3, KCTD7, KDM3A, KDM3B, KDM4B, KDM6B, KHNYN, KIAA1217, KIAA2012, KIF11,
KIF16B, KIF1A, KIF21B, KIF5A, KLC1, KLHDC3, KLHL2, KLHL24, KMT2C, KNDC1, KNOP1, KRT10, KRT9, L3MBTL2, LAMP1, LAMTOR3, LAMTOR4, LANCL1, LANCL2, LAPTM4B, LARP7, LASP1, LATS1, LATS2, LBH,
LCMT1, LCOR, LCP1, LDHB, LDHD, LDLRAD3, LEMD3, LHX8, LIFR, LIG1, LIG4, LIMS1, LIPA, LIX1, LMAN2, LMAN2L, LNPEP, LNPK, LONP1, LPCAT3, LPCAT4, LPP, LRFN1, LRIG2, LRP8,
LRRC49, LRRC58, LRRC9, LRRN1, LRRN3, LRSAM1, LRTOMT, LSAMP, LSM14B, LYNX1, LYNX1-SLURP2, LYRM2, LYSMD3, LZTS2, MACF1, MAGT1, MAML2, MAN1C1, MAOA, MAOB, MAP2K1, MAP3K2, MAP3K9, MAP6D1, MAPK4,
MAPK7, MAPK8IP1, MAPRE2, MARCHF6, MARCHF8, MARCKS, MARCKSL1, MAST2, MAST3, MAST4, MAT2A, MATN2, MBD2, MBD3, MBLAC1, MBNL2, MDFIC, ME1, ME3, MED12L, MED16, MED22, MED25, MED27, MED6,
MEF2D, MEG8, MEGF10, MEGF8, MEIS2, MEPCE, METTL14, METTL27, MEX3A, MFAP3, MFSD6, MICAL3, MICOS10, MICOS13, MID1, MIDEAS, MIER1, MINDY2, MINK1, MIR670HG, MKRN1, MKRN4P, MLF2, MLIP, MLYCD,
MNT, MOBP, MRI1, MRPL12, MRPL18, MRPL38, MRPL9, MRPS10, MSANTD3, MSI1, MT-CO1, MT-CYB, MT-ND1, MT-ND5, MT1X, MT2A, MT3, MTCH1, MTCL1, MTF2, MTMR11, MTRR, MTSS1, MTSS2, MTX1,
MYADM, MYBL1, MYCBP2, MYO19, MYO1D, MYO6, MYRF, MYT1, MYT1L, N4BP2, NAA11, NAA38, NAA60, NACC2, NAIF1, NANS, NAP1L5, NAPA, NATD1, NAV2, NAXD, NBAS, NCKAP1, NCKAP5, NCKAP5L,
NCOR1, NCOR2, NDE1, NDRG2, NDUFB11, NDUFS2, NDUFS3, NDUFS7, NDUFS8, NECAB1, NECAB2, NEDD4L, NEIL1, NEK6, NEK7, NEO1, NETO2, NEU2, NFATC2IP, NFATC3, NFE2L1, NFIX, NGEF, NHSL1, NHSL3,
NKTR, NLK, NOB1, NOL3, NOL4L, NOLC1, NOP10, NOP14, NORAD, NOTCH1, NPAS2, NPL, NR2F6, NR3C1, NR4A2, NRAS, NRBP2, NRDC, NRGN, NRXN1, NUDT12, NUDT3, NUDT4, NUP37, NUP43,
NUP98, NWD1, ODAD4, OGFOD3, OLFM1, OLFML1, ONECUT2, ORAI1, OSBPL8, OTUD7B, OXR1, P2RX7, P3H1, PABPC4L, PACS1, PACS2, PACSIN1, PAIP1, PAK5, PANK1, PANK3, PAPSS1, PARD6A, PARK7, PARM1,
PARVB, PCDH10, PCDH19, PCDH20, PCDH9, PCDHAC1, PCDHB15, PCP4, PCP4L1, PCYT1B, PDE10A, PDE1B, PDE3A, PDE3B, PDE7B, PDE8A, PDE8B, PDE9A, PDGFRA, PDLIM5, PDP1, PDRG1, PEF1, PELO, PENK,
PEX14, PEX16, PEX19, PFDN4, PFDN6, PFN1, PGAP3, PGBD5, PGS1, PHACTR1, PHACTR2, PHACTR3, PHLDB1, PHLPP2, PHTF2, PHYH, PHYHIP, PICALM, PIGL, PIGM, PIGZ, PIK3CA, PIKFYVE, PIP4K2A, PKM,
PKP4, PLAA, PLAGL2, PLCB1, PLCL1, PLCXD2, PLD1, PLD3, PLD5, PLK4, PLOD1, PLP1, PLPBP, PLPP3, PLS3, PLVAP, PLXDC2, PNMA2, PNO1, PNPLA2, POGK, POLG, POLR2A, POLR2C, POLR2F,
POLR3G, PON2, POT1, POU2F1, POU6F2, PPA1, PPA2, PPHLN1, PPM1L, PPP1CA, PPP1R13L, PPP1R14B, PPP1R15B, PPP1R1A, PPP1R1B, PPP1R3C, PPP1R3D, PPP1R8, PPP1R9B, PPP2CA, PPP2R2A, PPP2R2C, PPP3CA, PPP4R4, PPP6C,
PRDM4, PRDX6, PREPL, PREX2, PRICKLE2, PRKACA, PRKCB, PRKDC, PRPF4, PRR12, PRRG3, PRRT1, PRXL2A, PSAT1, PSD, PSD2, PSMB2, PSMB6, PSMD13, PSMD8, PTAR1, PTBP1, PTCH1, PTER, PTK2B,
PTK7, PTMS, PTPN5, PTPRD, PTPRG, PTPRS, PTPRZ1, PTTG1IP, PUM2, PURA, PUS7L, PYCR3, PYGB, QKI, QSER1, RAB21, RAB2B, RAB31, RAB37, RABGEF1, RABGGTB, RABL6, RAC1, RAC3, RAD21,
RAD9B, RANBP6, RAP1GAP, RAP2C, RAPGEF3, RAPGEF4, RAPH1, RARB, RASA2, RASAL2, RASD2, RASGEF1A, RASGRP1, RASL11B, RBBP7, RBFOX1, RBKS, RBM11, RBM17, RBPMS, RBSN, RCBTB1, RCN1, RDH10, RDX,
RECQL, REEP3, RETREG1, REV3L, RFX7, RGS10, RGS14, RGS4, RGS7BP, RGS9, RHOBTB2, RHOG, RHOT2, RHOU, RIC3, RIC8B, RILP, RILPL1, RIN2, RMND5B, RND3, RNF103-CHMP3, RNF13, RNF141, RNF157,
RNF166, RNF170, RNF182, RNF213, RNF227, RNF34, RNF38, RNF6, ROBO1, RPF1, RPL18, RPL19, RPL26, RPL26L1, RPL8, RPPH1, RPS19BP1, RPS6KA1, RPS6KA4, RPS6KA6, RPUSD1, RRAS2, RSAD1, RTL4, RUNDC1,
RXRG, S100A10, S100A16, S100A6, S100B, SALL1, SBDS, SBNO2, SCAPER, SCD, SCN4B, SCNN1A, SCRN1, SDCBP2, SDCCAG8, SDHC, SEC13, SEC14L1, SEC63, SELENOM, SELENOP, SEMA3D, SEMA4B, SEMA6A, SEMA7A,
SEPTIN4, SEPTIN5, SERP1, SERPINB1, SERPINF1, SESTD1, SETBP1, SETD5, SH2D5, SH3BGRL, SH3BGRL3, SH3GLB1, SH3GLB2, SHC1, SHISA5, SHROOM4, SILC1, SIPA1L3, SKP2, SLC10A4, SLC12A4, SLC16A14, SLC18A2, SLC19A2, SLC1A2,
SLC1A3, SLC1A4, SLC20A1, SLC2A1, SLC30A7, SLC35B3, SLC35D4, SLC36A4, SLC38A3, SLC38A4, SLC39A1, SLC39A6, SLC4A10, SLC4A4, SLC4A8, SLC5A3, SLC6A11, SLC7A5, SLF2, SLITRK5, SLMAP, SMAD7, SMAP2, SMARCA5, SMARCD1,
SMARCD3, SMC4, SMIM14, SMIM29, SMNDC1, SMURF2, SMYD2, SNAI2, SNAP23, SNAPC2, SNAPC3, SNAPIN, SNED1, SNRPB, SNUPN, SNX18, SNX3, SNX33, SOBP, SORL1, SOX11, SOX13, SOX21, SOX6, SP1,
SP4, SPARC, SPAST, SPATA2L, SPG21, SPOP, SPTAN1, SPTBN1, SQLE, SREBF1, SREK1, SRM, SS18, SS18L1, SSBP4, SSH2, SSNA1, ST18, ST8SIA2, STARD13, STAT1, STK17B, STK25, STK3, STK35,
STK38, STK40, STMN2, STOML2, STRADB, STRIP1, STT3A, STUB1, STX16, STX17, STX2, STXBP3, STXBP6, SUOX, SYBU, SYCE2, SYNDIG1L, SYNJ2, SYNPO2, SYP, SYT7, TACC1, TAF2, TAF9, TATDN1,
TBC1D20, TBC1D8, TBCCD1, TCEA1, TCEAL3, TCEAL5, TCEAL9, TCF4, TCOF1, TDRD7, TEAD1, TEF, TENM3, TESC, TET1, TET2, TET3, THADA, THOC6, THTPA, TIAL1, TIAM2, TIMM13, TIMP3, TIMP4,
TJP2, TLCD3A, TLE5, TMED1, TMEFF2, TMEM106C, TMEM109, TMEM116, TMEM123, TMEM130, TMEM170A, TMEM170B, TMEM178B, TMEM18, TMEM184B, TMEM186, TMEM198, TMEM229A, TMEM255A, TMEM278, TMEM62, TMF1, TNRC6A, TNRC6C, TOMM34,
TOMM40L, TOMM5, TOMM7, TOMT, TOP3B, TOR1AIP2, TOR1B, TOX, TP53INP1, TP53INP2, TPM2, TPST1, TRAF4, TRAF6, TRIB1, TRIM27, TRIM41, TRIM62, TRIM65, TRIM71, TRIM9, TRPS1, TSPAN2, TSPAN4, TSPAN6,
TSR3, TTC12, TTC3, TTC4, TTLL4, TTLL5, TTYH2, TUBB2A, TUBB2B, TUBG1, TUBG2, TULP4, TVP23A, TXNDC12, TXNL4A, TYW3, UBALD1, UBE2G2, UBE2QL1, UBL3, UBN2, UBQLN4, UBR1, UBR4, UBR5,
UBTF, UBXN6, UBXN7, UFSP1, UGT8, UHMK1, UMPS, UPP2, UPRT, UQCRQ, USF3, USP24, USP34, USP40, USP53, USPL1, UTRN, VAMP3, VEZF1, VPS37C, VPS54, VRK1, VSNL1, WASF2, WASF3,
WDFY3, WDR18, WDR44, WIPF3, WLS, WSCD1, XAB2, XIAP, YEATS2, YIPF6, YLPM1, YOD1, YPEL2, YPEL5, YTHDF3, YWHAZ, ZBED4, ZBTB12, ZBTB34, ZBTB37, ZBTB41, ZBTB5, ZBTB7B, ZBTB8A, ZC3HAV1L,
ZCCHC3, ZDHHC7, ZEB2, ZFAND2B, ZFHX4, ZFP36, ZFP36L2, ZFP41, ZMYM3, ZMYND8, ZNF184, ZNF217, ZNF267, ZNF280B, ZNF32, ZNF322, ZNF358, ZNF428, ZNF436, ZNF45, ZNF48, ZNF513, ZNF516, ZNF518B, ZNF521,
ZNF608, ZNF629, ZNF644, ZNF653, ZNF768, ZNF836, ZNF841, ZSCAN12, ZSWIM6, ZYX

Study: PMID:32681824
